# UNC-2250

Organism: Homo sapiens
Source: Harmonizome dataset LINCS L1000 CMAP Chemical Perturbation Consensus Signatures
Set type: small molecule perturbation
Association: gene-small molecule associations by differential expression of gene following small molecule perturbation
Measurement: gene expression by L1000 assay

Increased expression (1):
SIRT3

Decreased expression (1):
- SNAP25 (synaptosome associated protein 25)
